# CPC012 MCF7 6H-k784-3131-10.0

Organism: Homo sapiens
Source: Enrichr library LINCS L1000 Chem Pert
Set type: genes differentially expressed after treatment with a drug or compound
Resource: https://clue.io/

Up-regulated or higher (16):
CCKAR, CREB1, PWP1, CFAP68, ALDOB, MBNL2, EP300, DRAM1, CRBN, CD81, DDX27, ALDH18A1, CLN3, PTK2B, MBNL1, NOC2L

Down-regulated or lower (8):
- ATXN2L (ataxin 2 like)
- CDH6 (cadherin 6)
- DAXX (death domain associated protein)
- DDR1 (discoidin domain receptor tyrosine kinase 1)
- DPT (dermatopontin)
- FUT9 (fucosyltransferase 9)
- ISG20 (interferon stimulated exonuclease gene 20)
- MBNL1 (muscleblind like splicing regulator 1)
